# Fulvestrant_COLO 205

Organism: Homo sapiens
Source: Harmonizome dataset Tahoe Therapeutics Tahoe 100M Perturbation Atlas
Set type: drug perturbation
Association: gene-drug perturbation associations by differential expression of gene following drug perturbation
Measurement: gene expression by RNA-seq

Fulvestrant perturbation in COLO 205 cell line (Tahoe Therapeutics)

Increased expression (100):
H1-0, UBC, LMO7, MACC1, EGR1, ZKSCAN1, ANXA2, SCD, MYO1E, SDC4, ZMYND8, SLC2A1, EXT1, FTH1, BAIAP2L1, ATP1B1, ERBIN, ATP2C2, SPTBN1, TXNIP, LOC102724023, FOS, BHLHE40, AREG, NDRG1,
EPS8, SQSTM1, KLF6, ENO1, ERN1, DSCAM, KLF5, HLA-E, GNPDA1, RAB7A, TM4SF1, CYP3A5, JUN, EZR, FNIP1, GAPDH, RAB1A, P4HA1, HLA-A, SEC24A, PLIN2, TMPRSS4, GOLGA2, HLA-B, AHNAK,
BLZF1, SREBF2, KIF16B, RAB11FIP1, FNDC3B, PPP1R15A, CSTB, TSC22D1, TRIB1, SEC31A, CXCL8, NEDD9, IGFBP3, TRIM2, GOLGB1, MGAT5, ARIH1, LRRFIP1, RPS6KA3, FDPS, SPAG9, FTL, MORF4L2, PLAUR, EGLN3,
MCTP1, TNFRSF10B, P4HB, DDIT3, NPSR1, SYNE2, UBAP1, PGK1, SPDYA, SPATA13, NIPSNAP2, ESYT2, ACBD3, OXSR1, BTG1, PLOD2, B3GNT5, WDR45B, MBNL2, SHOC2, PHLDA1, JMJD1C, ZFP36, CYSTM1, SEMA4B

Decreased expression (100):
- BTBD9 (BTB domain containing 9)
- EPSTI1 (epithelial stromal interaction 1)
- RNF43 (ring finger protein 43)
- LRCH1 (leucine rich repeats and calponin homology domain containing 1)
- IFNGR1 (interferon gamma receptor 1)
- ARGLU1 (arginine and glutamate rich 1)
- NCKAP5 (NCK associated protein 5)
- STAT1 (signal transducer and activator of transcription 1)
- RUNX1 (RUNX family transcription factor 1)
- B4GALT5 (beta-1,4-galactosyltransferase 5)
- UBR2 (ubiquitin protein ligase E3 component n-recognin 2)
- CHST11 (carbohydrate sulfotransferase 11)
- HSP90B1 (heat shock protein 90 beta family member 1)
- SNTB1 (syntrophin beta 1)
- NRIP1 (nuclear receptor interacting protein 1)
- RABGAP1L (RAB GTPase activating protein 1 like)
- SAMD12 (sterile alpha motif domain containing 12)
- MX1 (MX dynamin like GTPase 1)
- RNF213 (ring finger protein 213)
- MEIS2 (Meis homeobox 2)
- TXNRD1 (thioredoxin reductase 1)
- HSPA5 (heat shock protein family A (Hsp70) member 5)
- ZMYM2 (zinc finger MYM-type containing 2)
- TRERF1 (transcriptional regulating factor 1)
- ADAR (adenosine deaminase RNA specific)
- LRBA (LPS responsive beige-like anchor protein)
- PARP14 (poly(ADP-ribose) polymerase family member 14)
- BICRAL (BICRA like chromatin remodeling complex associated protein)
- PDIA3 (protein disulfide isomerase family A member 3)
- MAP3K5 (mitogen-activated protein kinase kinase kinase 5)
- DNAJC3 (DnaJ heat shock protein family (Hsp40) member C3)
- PLCB1 (phospholipase C beta 1)
- LPP (LIM domain containing preferred translocation partner in lipoma)
- PARP4 (poly(ADP-ribose) polymerase family member 4)
- EPHB2 (EPH receptor B2)
- FNDC3A (fibronectin type III domain containing 3A)
- RAD51B (RAD51 paralog B)
- PARP9 (poly(ADP-ribose) polymerase family member 9)
- ASPH (aspartate beta-hydroxylase)
- GCLC (glutamate-cysteine ligase catalytic subunit)
- C6orf132 (chromosome 6 open reading frame 132)
- LUC7L3 (LUC7 like 3 pre-mRNA splicing factor)
- ENOX1 (ecto-NOX disulfide-thiol exchanger 1)
- FAT1 (FAT atypical cadherin 1)
- OARD1 (O-acyl-ADP-ribose deacylase 1)
- PABPC1 (poly(A) binding protein cytoplasmic 1)
- PCCA (propionyl-CoA carboxylase subunit alpha)
- FOXP1 (forkhead box P1)
- RALGAPA2 (Ral GTPase activating protein catalytic subunit alpha 2)
- TM9SF2 (transmembrane 9 superfamily member 2)
- PTBP3 (polypyrimidine tract binding protein 3)
- MAN1A1 (mannosidase alpha class 1A member 1)
- SMYD3 (SET and MYND domain containing 3)
- TBL1XR1 (TBL1X/Y related 1)
- RBM26 (RNA binding motif protein 26)
- PDE4D (phosphodiesterase 4D)
- XPO1 (exportin 1)
- ARL15 (ARF like GTPase 15)
- LCN2 (lipocalin 2)
- PUM2 (pumilio RNA binding family member 2)
- PRELID2 (PRELI domain containing 2)
- ZDHHC20 (zDHHC palmitoyltransferase 20)
- FAF1 (Fas associated factor 1)
- MYCBP2 (MYC binding protein 2)
- CDC42BPA (CDC42 binding protein kinase alpha)
- ARHGEF12 (Rho guanine nucleotide exchange factor 12)
- DDX60 (DExD/H-box helicase 60)
- EIF2AK2 (eukaryotic translation initiation factor 2 alpha kinase 2)
- VWA8 (von Willebrand factor A domain containing 8)
- ADAM10 (ADAM metallopeptidase domain 10)
- DDX60L (DExD/H-box 60 like)
- MAP7 (microtubule associated protein 7)
- NF1 (neurofibromin 1)
- WSB1 (WD repeat and SOCS box containing 1)
- UGGT2 (UDP-glucose glycoprotein glucosyltransferase 2)
- ERP44 (endoplasmic reticulum protein 44)
- EPCAM (epithelial cell adhesion molecule)
- METTL15 (methyltransferase 15, mitochondrial 12S rRNA N4-cytidine)
- IL20RA (interleukin 20 receptor subunit alpha)
- UTRN (utrophin)
- DOCK1 (dedicator of cytokinesis 1)
- DDX17 (DEAD-box helicase 17)
- DDX5 (DEAD-box helicase 5)
- AGAP1 (ArfGAP with GTPase domain, ankyrin repeat and PH domain 1)
- ZFAND3 (zinc finger AN1-type containing 3)
- EHF (ETS homologous factor)
- MAP2K6 (mitogen-activated protein kinase kinase 6)
- SEL1L (SEL1L adaptor subunit of SYVN1 ubiquitin ligase)
- HIF1A (hypoxia inducible factor 1 subunit alpha)
- NR6A1 (nuclear receptor subfamily 6 group A member 1)
- PHF3 (PHD finger protein 3)
- PPP6R3 (protein phosphatase 6 regulatory subunit 3)
- WWOX (WW domain containing oxidoreductase)
- SPIDR (scaffold protein involved in DNA repair)
- DST (dystonin)
- CALM2 (calmodulin 2)
- CLTC (clathrin heavy chain)
- NEBL (nebulette)
- VTI1A (vesicle transport through interaction with t-SNAREs 1A)
- PRKCE (protein kinase C epsilon)
